# CRCGN009_HEPG2_24H:P07

Organism: Homo sapiens
Source: Harmonizome dataset Carcinogenome Chemical Perturbation Carcinogenicity Signatures
Set type: small molecule perturbation
Association: gene-small molecule perturbation associations by differential expression of gene following small molecule perturbation
Measurement: gene expression by L1000 assay

dibenzo-p-dioxin 39.6 um perturbation at 24 h in HEPG2 (Carcinogenome)

Increased expression (20):
- ABHD6 (abhydrolase domain containing 6, acylglycerol lipase)
- PLS1 (plastin 1)
- LCN2 (lipocalin 2)
- CHMP6 (charged multivesicular body protein 6)
- UBQLN2 (ubiquilin 2)
- NOTCH1 (notch receptor 1)
- PPARG (peroxisome proliferator activated receptor gamma)
- UBE2A (ubiquitin conjugating enzyme E2 A)
- CNPY3 (canopy FGF signaling regulator 3)
- MAPKAPK5 (MAPK activated protein kinase 5)
- MEST (mesoderm specific transcript)
- NOSIP (nitric oxide synthase interacting protein)
- MKNK1 (MAPK interacting serine/threonine kinase 1)
- IKZF1 (IKAROS family zinc finger 1)
- LPAR2 (lysophosphatidic acid receptor 2)
- CHN1 (chimerin 1)
- TBC1D31 (TBC1 domain family member 31)
- OXCT1 (3-oxoacid CoA-transferase 1)
- TXNRD1 (thioredoxin reductase 1)
- CHAC1 (ChaC glutathione specific gamma-glutamylcyclotransferase 1)

Decreased expression (22):
- IARS2 (isoleucyl-tRNA synthetase 2, mitochondrial)
- TUBB6 (tubulin beta 6 class V)
- TARBP1 (tRNA guanosine 2 -O-methyltransferase TARBP1)
- ZNF586 (zinc finger protein 586)
- CNDP2 (carnosine dipeptidase 2)
- LDHD (lactate dehydrogenase D)
- HERPUD1 (homocysteine inducible ER protein with ubiquitin like domain 1)
- WASHC4 (WASH complex subunit 4)
- SLC7A5 (solute carrier family 7 member 5)
- PECR (peroxisomal trans-2-enoyl-CoA reductase)
- CAB39 (calcium binding protein 39)
- OXA1L (OXA1L mitochondrial inner membrane insertase)
- UGDH (UDP-glucose 6-dehydrogenase)
- CSK (C-terminal Src kinase)
- MAP4K4 (mitogen-activated protein kinase kinase kinase kinase 4)
- ZW10 (zw10 kinetochore protein)
- PCNA (proliferating cell nuclear antigen)
- CCNB2 (cyclin B2)
- DDIT4 (DNA damage inducible transcript 4)
- TLCD3A (TLC domain containing 3A)
- FHL2 (four and a half LIM domains 2)
- TLR4 (toll like receptor 4)
